Gene list: CPC006 NOMO1 6H-emetine dihydrochloride hydrate (74)-0.63
Species: Homo sapiens
Database: Enrichr library LINCS L1000 Chem Pert
Set type: genes differentially expressed after treatment with a drug or compound
Resource: https://clue.io/

Up-regulated or higher (143):
SMC1A, JPT2, C11ORF48, NOS3, KXD1, CRHR1, HNRNPH3, LSM14A, DNAH9, FAM149B1, EHD1, FAM153A, CARMIL1, TRMT5, ACTG1, EMC7, APEH, NPRL2, OR2B2, HDC, HDAC6, CTSE, FAM131B, BMP3, ATF1,
ARID5B, ARHGAP33, CSN1S1, ATP2B1, GLUL, TBC1D1, ERAP1, ADRB3, EI24, ARHGAP26, PPP2R5A, DPYSL3, NOSIP, ALOX5AP, CLEC7A, XPNPEP2, DLEC1, ZSWIM1, CCL25, DDX28, BCR, CBX3, BAZ2A, ARHGAP28, DMP1,
UBQLN2, LOX, ATOH1, CD4, CA4, NEMP1, NPHS1, CDC20, ITGB5, DTL, ZXDB, NALF1, CHPF2, RAD50, DLEU2, IL13RA1, BCL10, BAHCC1, ADH5, IL4R, MTMR2, VPS26C, DDX31, F11R, TAF1A,
CEP76, GUF1, ZWILCH, B4GALNT1, WASHC3, STX1A, CENPS, EIF5A, KLC2, CDK13, VWA7, B4GALT4, CD244, HNRNPL, MIA2, RAB11B, CAT, ASGR1, HBB, CCND2, CDC40, ACO1, SLC19A4P, CELSR1, FAM234B,
CAP1, EPHA2, SYK, AMDHD2, ESR1, MPIG6B, TAF4, INPP5D, ZSCAN5A, CASP1, AKAP13, EXOG, CGGBP1, MLEC, CSN2, CTNND1, OAT, ERLIN1, AGO2, BCKDK, ATP2B3, ANKRA2, BEX4, NRF1, CALM1,
CLDN7, EDEM3, HEMK1, ART1, ASB4, CALU, HNF4G, ZWINT, RFC2, C3, APIP, ATXN2L, APOB, CELF2, AQP1, PXMP2, TUBB6, ATXN10

Down-regulated or lower (92):
- CTAG2 (cancer/testis antigen 2)
- SATB1 (SATB homeobox 1)
- CYP1A1 (cytochrome P450 family 1 subfamily A member 1)
- BRD3OS (BRD3 opposite strand)
- FLAD1 (flavin adenine dinucleotide synthetase 1)
- ME2 (malic enzyme 2)
- CYP2E1 (cytochrome P450 family 2 subfamily E member 1)
- PTK2 (protein tyrosine kinase 2)
- LPAR2 (lysophosphatidic acid receptor 2)
- CRTC3 (CREB regulated transcription coactivator 3)
- GLOD4 (glyoxalase domain containing 4)
- TGFBR2 (transforming growth factor beta receptor 2)
- MELK (maternal embryonic leucine zipper kinase)
- CHST5 (carbohydrate sulfotransferase 5)
- CANT1 (calcium activated nucleotidase 1)
- CASP7 (caspase 7)
- SMARCC1 (SWI/SNF related BAF chromatin remodeling complex subunit C1)
- HFE (homeostatic iron regulator)
- NUBP2 (NUBP iron-sulfur cluster assembly factor 2, cytosolic)
- CTTN (cortactin)
- KIFBP (kinesin family binding protein)
- FRZB (frizzled related protein)
- FAS (Fas cell surface death receptor)
- DUSP4 (dual specificity phosphatase 4)
- RACK1 (receptor for activated C kinase 1)
- NISCH (nischarin)
- PLPP1 (phospholipid phosphatase 1)
- NR5A1 (nuclear receptor subfamily 5 group A member 1)
- NRIP3 (nuclear receptor interacting protein 3)
- CALM3 (calmodulin 3)
- ADAM3A (ADAM metallopeptidase domain 3A (pseudogene))
- OLFML2B (olfactomedin like 2B)
- CD320 (CD320 molecule)
- TEDC2 (tubulin epsilon and delta complex 2)
- NT5DC2 (5'-nucleotidase domain containing 2)
- CDKL3 (cyclin dependent kinase like 3)
- IFFO1 (intermediate filament family orphan 1)
- COMMD4 (COMM domain containing 4)
- SLC35B1 (solute carrier family 35 member B1)
- CASQ2 (calsequestrin 2)
- CNTN2 (contactin 2)
- EDNRA (endothelin receptor type A)
- HBS1L (HBS1 like translational GTPase)
- MACF1 (microtubule actin crosslinking factor 1)
- EFCAB14 (EF-hand calcium binding domain 14)
- DKK3 (dickkopf Wnt signaling pathway inhibitor 3)
- EMILIN1 (elastin microfibril interfacer 1)
- DSP (desmoplakin)
- CRK (CRK proto-oncogene, adaptor protein)
- HSPA1A (heat shock protein family A (Hsp70) member 1A)
- GREM1 (gremlin 1, DAN family BMP antagonist)
- ADK (adenosine kinase)
- KNG1 (kininogen 1)
- GZMK (granzyme K)
- RPL39L (ribosomal protein L39 like)
- AP3S2 (adaptor related protein complex 3 subunit sigma 2)
- DICER1 (dicer 1, ribonuclease III)
- GUSBP11 (GUSB pseudogene 11)
- H2BC8 (H2B clustered histone 8)
- CLSTN1 (calsyntenin 1)
- NRIP1 (nuclear receptor interacting protein 1)
- IKBKE (inhibitor of nuclear factor kappa B kinase subunit epsilon)
- CENPC (centromere protein C)
- HLA-DPA1 (major histocompatibility complex, class II, DP alpha 1)
- RRP8 (ribosomal RNA processing 8)
- DNAJB1 (DnaJ heat shock protein family (Hsp40) member B1)
- TCAF1 (TRPM8 channel associated factor 1)
- EML3 (EMAP like 3)
- NRG1 (neuregulin 1)
- CRY2 (cryptochrome circadian regulator 2)
- CCKBR (cholecystokinin B receptor)
- GNAQ (G protein subunit alpha q)
- DKC1 (dyskerin pseudouridine synthase 1)
- TADA3 (transcriptional adaptor 3)
- CHRNA2 (cholinergic receptor nicotinic alpha 2 subunit)
- ANXA2P3 (annexin A2 pseudogene 3)
- CHEK2 (checkpoint kinase 2)
- ELK4 (ETS transcription factor ELK4)
- ADCK2 (aarF domain containing kinase 2)
- IGHM (immunoglobulin heavy constant mu)
- DBR1 (debranching RNA lariats 1)
- HSPH1 (heat shock protein family H (Hsp110) member 1)
- PPP1R13B (protein phosphatase 1 regulatory subunit 13B)
- BSPRY (B-box and SPRY domain containing)
- CRISP3 (cysteine rich secretory protein 3)
- ATP7A (ATPase copper transporting alpha)
- TRIM2 (tripartite motif containing 2)
- CNTNAP1 (contactin associated protein 1)
- ATRX (ATRX chromatin remodeler)
- CPSF7 (cleavage and polyadenylation specific factor 7)
- DIAPH1 (diaphanous related formin 1)
- NSG2 (neuronal vesicle trafficking associated 2)
